CPC007 MCF7 24H-ncgc00181241-02-10.0
Homo sapiens, Enrichr library LINCS L1000 Chem Pert

Set type: genes differentially expressed after treatment with a drug or compound
Resource: https://clue.io/

Up-regulated or higher (49):
- ADAMTS8 (ADAM metallopeptidase with thrombospondin type 1 motif 8)
- AGER (advanced glycosylation end-product specific receptor)
- ANO10 (anoctamin 10)
- ASAP2 (ArfGAP with SH3 domain, ankyrin repeat and PH domain 2)
- BLTP2 (bridge-like lipid transfer protein family member 2)
- CALU (calumenin)
- CAPG (capping actin protein, gelsolin like)
- CASP6 (caspase 6)
- CCNF (cyclin F)
- CEP68 (centrosomal protein 68)
- CLCNKB (chloride voltage-gated channel Kb)
- CLU (clusterin)
- COPS7B (COP9 signalosome subunit 7B)
- DTX2 (deltex E3 ubiquitin ligase 2)
- ENSA (endosulfine alpha)
- GINS3 (GINS complex subunit 3)
- HUNK (hormonally up-regulated Neu-associated kinase)
- ID3 (inhibitor of DNA binding 3)
- ID4 (inhibitor of DNA binding 4)
- IFNW1 (interferon omega 1)
- IL13RA1 (interleukin 13 receptor subunit alpha 1)
- INTS9 (integrator complex subunit 9)
- ISL1 (ISL LIM homeobox 1)
- ISYNA1 (inositol-3-phosphate synthase 1)
- ITGA2B (integrin subunit alpha 2b)
- ITGA5 (integrin subunit alpha 5)
- ITGBL1 (integrin subunit beta like 1)
- JUN (Jun proto-oncogene, AP-1 transcription factor subunit)
- KDM4A (lysine demethylase 4A)
- KDM5B (lysine demethylase 5B)
- MIA2 (MIA SH3 domain ER export factor 2)
- MVB12B (multivesicular body subunit 12B)
- NOX4 (NADPH oxidase 4)
- NRP1 (neuropilin 1)
- NTS (neurotensin)
- P2RY2 (purinergic receptor P2Y2)
- RADX (RPA1 related single stranded DNA binding protein, X-linked)
- RBCK1 (RANBP2-type and C3HC4-type zinc finger containing 1)
- RENBP (renin binding protein)
- SHTN1 (shootin 1)
- SRCAP (Snf2 related CREBBP activator protein)
- SYNRG (synergin gamma)
- TBC1D1 (TBC1 domain family member 1)
- TIMM22 (translocase of inner mitochondrial membrane 22)
- TM4SF1 (transmembrane 4 L six family member 1)
- TM9SF1 (transmembrane 9 superfamily member 1)
- TMEM161A (transmembrane protein 161A)
- WASHC3 (WASH complex subunit 3)
- XK (X-linked Kx blood group antigen, Kell and VPS13A binding protein)

Down-regulated or lower (24):
RTF2, HCG4, CCR9, GDI2, FGFR2, FLT1, RPL18, ARRB2, CYLD, NALF2, CIRBP, FBXW7, DENR, CCT8L2, TMCO1, CIB2, BLK, ATP6V1C1, MRPS2, CD8B, FUBP1, GATA3, HDGFL3, PLXNA1
